BRD-K92571446_WZ-3105_HS578T_3_h_1.11_um
Homo sapiens, Harmonizome dataset LINCS L1000 CMAP Signatures of Differentially Expressed Genes for Small Molecules

Set type: small molecule perturbation
Association: gene-small molecule associations by differential expression of gene following small molecule perturbation
Measurement: gene expression by L1000 assay

Increased expression (88):
1060P11.3 ACOX2 ADH1C ADIRF AKAP12 ALCAM ALDH2 ALDH3A2 APLP2 ARPC4 BLNK C3 CDH6 CDKN2A CERS6 CHST15 CILP CLU COL3A1 COL5A2 COMP COX7A1 CTDSPL CYBB DCN
DSE EFEMP1 EIF2S3 EIF5A EPHB2 FBLN1 FBN1 FBN2 FGFR1 FOLR1 GALNT12 HLA-DQA1 HSD17B4 ID1 ID3 IFI6 IGF1 IGFBP6 IL1R1 ITGBL1 ITPR3 JAM3 LPAR6 LTBP3 MDFIC
MDK ME1 MFAP5 MT1E MT1F MXRA5 NEFH NMU PAN2 PAX8 PFKM PKIA PLBD1 PSPH PTGIS RAB11FIP1 RARRES1 RBP1 RUBCNL SCNN1A SELENOW SEMA3C SEPTIN10 SFRP4 SLC26A2
SPON1 SPTBN1 SULT1A1 TFPI2 TGM2 THY1 TIMP3 TMT1A TNFSF10 TXNIP VCAN VWA8 ZNF586

Decreased expression (95):
- HSPA6 (heat shock protein family A (Hsp70) member 6)
- CDKN2AIP (CDKN2A interacting protein)
- AZGP1 (alpha-2-glycoprotein 1, zinc-binding)
- MYBL1 (MYB proto-oncogene like 1)
- TSC22D2 (TSC22 domain family member 2)
- XBP1 (X-box binding protein 1)
- CHN1 (chimerin 1)
- SIK1 (salt inducible kinase 1)
- NFKBIA (NFKB inhibitor alpha)
- MYC (MYC proto-oncogene, bHLH transcription factor)
- CCNE2 (cyclin E2)
- MICB (MHC class I polypeptide-related sequence B)
- MED17 (mediator complex subunit 17)
- SLC6A14 (solute carrier family 6 member 14)
- DLC1 (DLC1 Rho GTPase activating protein)
- YRDC (yrdC N6-threonylcarbamoyltransferase domain containing)
- CCNF (cyclin F)
- NET1 (neuroepithelial cell transforming 1)
- CBLL1 (Cbl proto-oncogene like 1)
- ARID5B (AT-rich interaction domain 5B)
- CDC25A (cell division cycle 25A)
- BAMBI (BMP and activin membrane bound inhibitor)
- CDK5R1 (cyclin dependent kinase 5 regulatory subunit 1)
- WEE1 (WEE1 G2 checkpoint kinase)
- HMOX1 (heme oxygenase 1)
- RRS1 (regulator of ribosome synthesis 1)
- STC2 (stanniocalcin 2)
- ADM (adrenomedullin)
- DUSP2 (dual specificity phosphatase 2)
- ZFP36L2 (ZFP36 like 2 zinc finger CCCH-type)
- BCOR (BCL6 corepressor)
- GAD1 (glutamate decarboxylase 1)
- DNAJB1 (DnaJ heat shock protein family (Hsp40) member B1)
- E2F3 (E2F transcription factor 3)
- TIPARP (TCDD inducible poly(ADP-ribose) polymerase)
- CITED2 (Cbp/p300 interacting transactivator with ED-rich tail 2)
- CYTL1 (cytokine like 1)
- CDCA4 (cell division cycle associated 4)
- GPNMB (glycoprotein nmb)
- DDX21 (DExD-box helicase 21)
- FABP7 (fatty acid binding protein 7)
- DKK1 (dickkopf Wnt signaling pathway inhibitor 1)
- RLF (RLF zinc finger)
- TGIF1 (TGFB induced factor homeobox 1)
- SERTAD2 (SERTA domain containing 2)
- ARL4C (ARF like GTPase 4C)
- PROM1 (prominin 1)
- NKX3-1 (NK3 homeobox 1)
- KLHL21 (kelch like family member 21)
- MAFF (MAF bZIP transcription factor F)
- PFKFB3 (6-phosphofructo-2-kinase/fructose-2,6-biphosphatase 3)
- PLK2 (polo like kinase 2)
- STK26 (serine/threonine kinase 26)
- H2AX (H2A.X variant histone)
- NOTCH2NLA (notch 2 N-terminal like A)
- LDLR (low density lipoprotein receptor)
- DDIT4 (DNA damage inducible transcript 4)
- KDM3A (lysine demethylase 3A)
- INSIG1 (insulin induced gene 1)
- FOSL1 (FOS like 1, AP-1 transcription factor subunit)
- GABRP (gamma-aminobutyric acid type A receptor subunit pi)
- SUV39H1 (SUV39H1 histone lysine methyltransferase)
- HSPA1A (heat shock protein family A (Hsp70) member 1A)
- DLX2 (distal-less homeobox 2)
- YTHDF1 (YTH N6-methyladenosine RNA binding protein F1)
- RPP38 (ribonuclease P/MRP subunit p38)
- GEM (GTP binding protein overexpressed in skeletal muscle)
- CHIC2 (cysteine rich hydrophobic domain 2)
- FBXO5 (F-box protein 5)
- CXCL8 (C-X-C motif chemokine ligand 8)
- DUSP14 (dual specificity phosphatase 14)
- MAP7 (microtubule associated protein 7)
- CBR3 (carbonyl reductase 3)
- NRN1 (neuritin 1)
- JMJD6 (jumonji domain containing 6, arginine demethylase and lysine hydroxylase)
- LRIG1 (leucine rich repeats and immunoglobulin like domains 1)
- NFIL3 (nuclear factor, interleukin 3 regulated)
- RND3 (Rho family GTPase 3)
- RYBP (RING1 and YY1 binding protein)
- SLC20A1 (solute carrier family 20 member 1)
- NR3C1 (nuclear receptor subfamily 3 group C member 1)
- CDKN1B (cyclin dependent kinase inhibitor 1B)
- CEBPB (CCAAT enhancer binding protein beta)
- ZBTB16 (zinc finger and BTB domain containing 16)
- MCL1 (MCL1 apoptosis regulator, BCL2 family member)
- BTG1 (BTG anti-proliferation factor 1)
- IER5 (immediate early response 5)
- SACS (sacsin molecular chaperone)
- GAS1 (growth arrest specific 1)
- RAP2B (RAP2B, member of RAS oncogene family)
- PFKP (phosphofructokinase, platelet)
- AURKA (aurora kinase A)
- NUP153 (nucleoporin 153)
- TFAP2C (transcription factor AP-2 gamma)
- TICAM1 (TIR domain containing adaptor molecule 1)
